NASH C0400966 human GSE24807 sample 185
Homo sapiens, Enrichr library Disease Perturbations from GEO

Study: GSE24807
Set type: genes differentially expressed in disease samples or models against controls
Resource: http://www.ncbi.nlm.nih.gov/geo/

Up-regulated or higher (275):
AADAC ACAA1 ACAA2 ACAT1 ACOT2 ACOX2 ACSM2B ACY1 ADAMTS15 ADH1A ADH1B ADH1C ADH4 ADH6 ADI1 ADIRF ADK AHSG AIG1 AKR1A1 AKR7A3 ALDH1A1 ALDH1B1 ALDOB ANG
ANGPTL3 ANGPTL8 ANXA10 APOA1 APOA5 APOC1 APOC2 APOC3 APOC4 APOH APOM AQP7 AQP9 ASIC4 ASS1 BBOX1 BCHE BCKDK BHMT2 BPHL BRICD5 BST2 C1QA C1R C3
C3P1 C6 CCL15 CD81 CDO1 CEBPA CES1 CES2 CFB CFH CFHR2 CFHR3 CIDEB CIRBP CLEC1B COLEC11 CPB2 CRNDE CRYL1 CTDSP2 CXCL14 CYP27A1 CYP2C8 CYP2D6 CYP2E1
CYP4F12 CYP4V2 DAO DBI DCN DCXR DDX11L2 DECR1 DEFB1 DGAT2 DHRS1 DHRS4 DNASE1L3 DPYS ECH1 ECHS1 ECI2 EEF1A1 EFNB3 EIF3H ENO3 ETFB F10 F12 F7
FABP1 FBP1 FCGRT FCN3 FETUB FEV FGG FH FMO3 FN1 FNDC5 FTCD G6PC1 GADD45A GC GCSH GHR GJB1 GLS2 GLUL GNMT GRHPR GSTA1 GSTK1 GSTZ1
H3-3B HAAO HADH HAGH HAMP HAO1 HAO2 HBA1 HBB HGFAC HLA-DPA1 HLA-DRA HLA-G HLA-J HMGCS2 HNMT HPD HPR HPX HRG HSD17B13 HSD17B14 HSD17B6 HSD17B8 HYI
IFI27 IFITM1 IFITM2 IGF1 IGFALS IL12A-AS1 IL22RA1 IL32 ITIH2 KHK KNG1 LAPTM4A LCAT LEAP2 LECT2 LGALS1 LGALS3BP LINC01060 LINC01210 LINC01430 LIPC LOC100507389 LOC101928580 LOC101929719 LOC257396
LOC340335 LOC440600 LOC494150 LOC648691 MAT1A MGMT MT1F MT1G NAT8 NHLRC1 NIPSNAP1 NTHL1 NTPCR OLIG3 ORM1 ORMDL3 OTC P2RX3 PBLD PCBP1 PEBP1 PECR PEMT PGRMC1 PHYH
PIPOX PLAAT4 PON1 PON3 PPP1R1A PRAP1 PRDX3 PROC PSMA2 PSME1 PXK PXMP2 RARRES2 RBP4 RBP5 RIDA RPL11 RPL13 RPL28 RPL3 RPL41 RPL8 RPS11 RPS13 RPS27
RRBP1 RTBDN RTN4 RTP3 SDC3 SDHD SELENOP SEPTIN4 SERPINA1 SERPINA11 SERPINA5 SERPINA6 SERPINA7 SERPINC1 SERPIND1 SERPINF1 SKAP1 SLC10A1 SLC22A1 SLC22A7 SLC45A3 SLCO2B1 SOD1 SPP2 SRD5A2
STARD10 SULT1A1 TCEA2 TF THRSP TKFC TLCD1 TM4SF4 TMEM121B TMEM176A TMEM176B TMEM205 TMEM86B TMSB4XP2 TPTE TST TTR TYROBP UBB UGP2 VKORC1 VTN ZFP36L1 ZG16 ZGPAT

Down-regulated or lower (325):
A2M, AARD, ABCC2, ACO1, ADCK2, ADIPOR1, AGAP2, AGPAT2, AGPAT3, AGT, ALAS1, ANPEP, AOX1, APOA4, AQP3, ARF4, ARHGEF16, ARL4D, ART1, ATG10, ATP5ME, ATP5MGL, ATP6AP1, ATP6V0B, ATP6V0E1,
AURKAIP1, BCL3, BPI, BTG2-DT, BTN1A1, C12orf43, C1orf210, C4BPB, C5orf24, C5orf58, CACYBP, CALCA, CANX, CATSPER2P1, CCL22, CCR7, CCT2, CCT7, CD55, CD63, CDK2AP2, CDKN1A, CENPB, CFAP418-AS1, CHI3L1,
CIB1, CLK3, CLPSL1, CNNM3, COL4A4, COQ8A, COX17, COX6B1, COX7B, CPN1, CRELD2, CRP, CSF3, CSRNP1, CSTB, CXCL2, CYB5B, CYB5R3, CYP2B6, CYP2F1, DAD1, DDR2, DDX39B, DGCR5, DHRS13,
DNAJB11, DYNC1H1, DYNLL1, DYSF, EDARADD, EEF1E1, EEF2, EHD4, EIF4A1, EIF4EBP1, EIF4EBP2, EIF4G1, ELOC, EMC10, EMC7, ENO1, EPRS1, FKBP11, FLOT1, FNDC4, FURIN, FZR1, GADD45B, GAPDHS, GAS6-DT,
GDI2, GLA, GNG5, GPX2, GRIP2, GYS2, HDGFL1, HERC2, HLA-DMB, HROB, HSD17B2, HSFX1, HSP90B1, HSPA1A, HSPA4, HSPB1, HSPE1, HTRA1, HYPK, IARS1, IER3, IFITM3, IGFBP1, IGFBP2, ING3,
IRAK1, ISCA2, ITGA3, ITIH3, ITPK1-AS1, KCNIP2-AS1, KDF1, KDM5C, KIF17, KLF3-AS1, KLF6, KLHL40, KLK15, KRT18, LAMTOR5, LBP, LCN10, LCN2, LDHA, LDLR, LGALS2, LHCGR, LHFPL5, LINC00298, LINC01467,
LINC02587, LMCD1, LOC100129408, LOC100132077, LOC101927157, LOC101927166, LOC101927604, LOC101929268, LOC149950, LOC151484, LOC285191, LOC388942, LRG1, LRRC61, LRRC8E, MAB21L4, MACF1, MANF, MARS1, MDS2, MET, METRNL, MGAT1, MLXIPL, MRPL33,
MRPL51, MRPL53, MRPS12, MTCH2, MTDH, MYDGF, MYOD1, NACA, NAT9, NDUFB10, NDUFB9, NDUFS6, NME1, NME2, NNMT, NOM1, NOP10, NXN, PABPN1, PARP1, PARP14, PASD1, PAX8-AS1, PCAT7, PDE6H,
PHACTR4, PIM3, PINK1-AS, PKDCC, PLA2G15, PLA2G2A, PLCB2, PLOD3, PLP2, POLD4, PPIA, PPIL4, PPP1R14B, PRAF2, PRDX4, PRKAR2A-AS1, PRL, PSD3, PSMA4, PSMA6, PSMB1, PSMC4, PSMD4, PSMD8, PTRH2,
PUF60, RAB27A, RAB37, RAB3A, RAB5IF, RABAC1, RASD1, RASL11A, RGS9, RHBDL3, RPL12, RPL21, RPL23A, RPL27, RPL35, RPL36AP33, RPL37, RPL37A, RPL7, RPL7A, RPN2, RPS12, RPS19, RPS25, RPS27A,
RPS7, RPSAP15, S100A6, S100A9, S100P, SAA1, SARAF, SARS1, SCCPDH, SDCCAG8, SDE2, SDHA, SDSL, SERPINE1, SF3B5, SIK1, SLC16A2, SLC25A18, SLC3A2, SLC43A3, SLC5A6, SLC67A1, SLIRP, SMIM45, SNHG5,
SNHG6, SNRNP70, SNRPD2, SNRPF, SNRPG, SNU13, SOD2, SPCS2, SPINK1, SPTAN1, SPTBN4, SRM, SRP72, STAG3L5P-PVRIG2P-PILRB, STARD7-AS1, STOML2, STYX, SURF4, SYP, SYPL1, TADA1, TAT, TENT5A, TIMP1, TM4SF5,
TMC7, TMEM198, TMEM201, TMEM258, TMX2, TOMM40, TPM2, TSEN54, TSKU, TSPAN6, TTLL6, TUBA1C, TUFM, TVP23C-CDRT4, TXNDC17, UBA1, UQCRHL, VAMP3, VPS52, VSTM2L, YWHAE, ZFP36, ZNF212, ZNF329, ZNF738
